# carbamazepine

Organism: Homo sapiens
Source: DSigDB
Evidence: expression signature from Connectivity Map microarrays

Down in HL60 cells (39):
- RNGTT (RNA guanylyltransferase and 5'-phosphatase)
- ATM (ATM serine/threonine kinase)
- GINS4 (GINS complex subunit 4)
- AKAP11 (A-kinase anchoring protein 11)
- NPIPB11 (nuclear pore complex interacting protein family member B11)
- GNL3L (G protein nucleolar 3 like)
- SH2D3C (SH2 domain containing 3C)
- REL (REL proto-oncogene, NF-kB subunit)
- SSR3 (signal sequence receptor subunit 3)
- ZNF224 (zinc finger protein 224)
- ZNF264 (zinc finger protein 264)
- ANP32A-IT1 (ANP32A intronic transcript 1)
- PSMB2 (proteasome 20S subunit beta 2)
- ZNF652 (zinc finger protein 652)
- CFLAR (CASP8 and FADD like apoptosis regulator)
- CYRIB (CYFIP related Rac1 interactor B)
- EIF4A1 (eukaryotic translation initiation factor 4A1)
- NPIPB3 (nuclear pore complex interacting protein family member B3)
- TSR1 (TSR1 ribosome maturation factor)
- SNORA48 (small nucleolar RNA, H/ACA box 48)
- LRRC37A3 (leucine rich repeat containing 37 member A3)
- MED18 (mediator complex subunit 18)
- SNORA67 (small nucleolar RNA, H/ACA box 67)
- STAG3L1 (STAG3 cohesin complex component like 1 (pseudogene))
- SNORD10 (small nucleolar RNA, C/D box 10)
- LOC613037
- ZNF451 (zinc finger protein 451)
- NPIPB4 (nuclear pore complex interacting protein family member B4)
- TRMT2B (tRNA methyltransferase 2B)
- NFATC3 (nuclear factor of activated T cells 3)
- CFDP1 (chromatin remodeling protein CFDP1)
- LRRFIP1 (LRR binding FLII interacting protein 1)
- HIRA (histone cell cycle regulator)
- PCNX1 (pecanex 1)
- SKIL (SKI like proto-oncogene)
- NPIPB5 (nuclear pore complex interacting protein family member B5)
- GTF2H3 (general transcription factor IIH subunit 3)
- RNF125 (ring finger protein 125)
- AK2 (adenylate kinase 2)

Up in HL60 cells (3):
EHD2, ATF6B, APP

Down in MCF7 cells (1):
- ZNF652 (zinc finger protein 652)

Up in MCF7 cells (10):
HSPA6, JUN, FOS, CYP1B1, ID2, ATF3, DDIT3, EGR1, CYP1A1, ID2B
